Nitisinone
Homo sapiens, Enrichr library LINCS L1000 Chem Pert Consensus Sigs

Set type: genes differentially expressed after treatment with a drug or compound
Resource: https://maayanlab.cloud/sigcom-lincs/#/Download

Up-regulated or higher (245):
ABLIM1, ADAM10, AHR, AK4, ANO1, ANXA1, AP1S2, APOC1, ARHGAP15, ARHGDIB, ARPC5, ATP5F1C, ATP6V1D, ATP6V1G1, BCAT1, BCHE, BCL2A1, BEX4, BICD1, BTK, C3, CA6, CALML5, CAMK2N1, CCNB2,
CD200, CD34, CD48, CD52, CD83, CDCA4, CDH18, CDKN3, CENPU, CFH, CGRRF1, CLEC2B, CNIH1, COA1, COL10A1, COL15A1, CRIP1, CSTA, CXADR, CXCL2, DAAM1, DCTN3, DHRS2, DMD, DOK5,
ECM1, EEF1A2, EGR2, EIF3I, EIF5A, EMX2, ENC1, ENPP1, EPYC, ESR1, EVI2A, F2R, FABP7, FAM162A, FASN, FJX1, FLRT2, FOSB, FXYD3, GABRA1, GALNT6, GALNT7, GJA1, GMFG, GNAS,
GPNMB, GPR143, GRIA2, GSTO1, GTPBP8, GUCY1B1, GYPC, HERC5, HEY1, HILPDA, HK2, HOPX, HOXB7, HPGD, HPGDS, HSD17B2, HSPA14, HSPB8, IER2, IER3, IER5, IFI16, IFI27, IFI44, IFI44L,
IFI6, IFIT1, IFIT3, IGF2BP3, IGLL1, IL1RN, ISG15, ITM2A, JUNB, KCNJ12, KLF2, KLK10, KLK5, KLK6, KLK7, KLK8, KRT14, KRT17, KRT23, KRT5, LAMA3, LAMP3, LAMP5, LAPTM5, LCN2,
LIPA, LTBP2, LY6E, LY86, LYPD3, LYPLA1, MAGT1, MAPT, MAST4, MAX, MED6, MEF2C, METRN, MMP1, MMP11, MMP7, MNAT1, MRPL39, MRPS16, MX1, MYBPC1, MYOZ2, NCF4, NDUFAB1, NPIPB3,
NR1D2, NRCAM, NRN1, NSA2, NUAK1, NXT1, OAS1, OAS2, OAS3, OLFML2A, PCLAF, PDLIM3, PDLIM5, PEG3, PGAM1, PHACTR1, PLK1, PLP1, PLTP, PLXNC1, PMP2, PPA2, PPFIBP1, PSMA3, PTHLH,
PTP4A3, RAB33A, RADX, RDX, RGCC, RGS1, RHOH, RMND1, RNF128, RSAD2, RSL1D1, S100A7, S100A8, S100B, SAMD4A, SCGB1D2, SCGB2A1, SCGB2A2, SELENOW, SELL, SEMA6A, SERPINA3, SERPINA5, SFN, SGK1,
SLPI, SMAD5, SMARCD2, SMPX, SMYD3, SNAP25, SOX17, SPARC, SPATS2, SPINK2, SPRY1, SRGN, SRSF5, ST3GAL5, ST3GAL6, STK10, STXBP6, TACSTD2, TAGLN2, TARBP1, TDO2, TEX30, THBS1, THBS2, TIMM9,
TMED3, TMEM45A, TNFSF10, TNFSF4, TNNT1, TPM4, TRAPPC3, TRMT2B, TSPAN12, TTC1, TYRP1, UGCG, UPK3B, VANGL1, WASL, WFDC2, ZBTB38, ZMAT3, ZNF652, ZNF91

Down-regulated or lower (242):
ABAT, ABCC3, ACADVL, ACOT7, ACSL1, ACSL3, ACVR1B, ADD2, ADD3, ADIPOR2, AHSP, ALAS2, ALB, ALDOB, AMT, ANK2, ANKRD11, ANPEP, AOX1, AP2A2, APLP2, ARG2, ARHGEF18, ARNT2, ASNS,
ASPH, ASS1, AZU1, BLNK, BMP2, CCL13, CD151, CD209, CD40, CD8A, CDH17, CDK5RAP3, CDO1, CEACAM6, CEBPZ, CES2, CFD, CH25H, CHAC1, CKB, COL14A1, COL4A3, COL4A5, COQ8A, CPD,
CPS1, CPT1A, CRISPLD2, CRYBG1, CTSC, CTSZ, CXCL12, CYP1B1, DACH1, DBN1, DCLK1, DGCR2, DHCR24, DHRS11, DMXL2, DNAJC6, DNMBP, DPYSL2, DSP, DVL1, EFEMP1, EIF5B, ENAH, EPB41L4B, EPCAM,
EPHX2, EPS8L2, ESYT1, F13A1, FBLN1, FGF13, FGFR1, FLVCR2, FNDC3A, FSTL1, FTH1, G0S2, GAB2, GABRE, GATA2, GLS, GLUL, GOLT1B, GPI, GRK5, GSE1, GSTA1, GSTA4, GSTT1, GTPBP1,
GZMB, HDAC4, HOOK2, IDO1, IGFBP2, IGFBP5, IKZF1, IL27RA, INSR, IRAK3, IRS2, ITK, KCTD5, KHK, KLF13, KRT18, LCK, LGALS4, LSM5, LYN, MAF, MAGEA12, MAGEA3, MAGEA6, MAN2C1,
MAOB, MCOLN1, MPP1, MT1E, MT1F, MT1G, MT1H, MT1HL1, MT1M, MT1X, MTMR3, MXRA7, NACC2, NADK, NBPF10, NBR1, NDRG1, NFATC3, OGT, OS9, OSBPL10, PALLD, PAN2, PDE2A, PDLIM4,
PDZK1IP1, PENK, PER1, PEX5, PFKM, PGD, PGGHG, PID1, PLPP1, POU2AF1, PPOX, PRDX2, PRKAR2B, PRKCB, PRKCZ, PRSS3, RAB13, RASA4, RBM47, RBP4, RBPMS, REG1A, REG3A, RETREG2, RFX5,
RPS4Y1, RTN1, RTN4, S100A10, SDC3, SEC62, SELENBP1, SELENOP, SERPINA1, SERPINE2, SERPING1, SF3B2, SFRP1, SHMT2, SIRT3, SLC16A1, SLC22A4, SLC36A1, SLC37A4, SLC38A1, SLC39A14, SLC3A2, SLC4A1, SLC7A1, SLC7A5,
SLCO4A1, SOCS1, STC1, STC2, STIP1, STK26, STK39, TARP, TAX1BP1, TBL1X, TBX3, TCFL5, TGFBI, THY1, TLN2, TLR4, TMEM176B, TMPRSS2, TNS1, TNS3, TOX3, TP53I3, TPD52L2, TPM1, TSPAN4,
TSPAN8, TSPYL5, TUBB2A, TUBB2B, TUBB3, TXLNA, UAP1, VEGFA, VTCN1, WNK1, XCL1, XK, XPNPEP1, XPO7, ZBTB18, ZDHHC17, ZNF423
